Ralimetinib dimesylate_RPMI-7951
Homo sapiens, Harmonizome dataset Tahoe Therapeutics Tahoe 100M Perturbation Atlas

Ralimetinib dimesylate perturbation in RPMI-7951 cell line (Tahoe Therapeutics)

Set type: drug perturbation
Association: gene-drug perturbation associations by differential expression of gene following drug perturbation
Measurement: gene expression by RNA-seq

Increased expression (100):
GBE1, ASPH, FAM20C, NAV2, YEATS2, HNRNPU, ESYT2, ZNF292, DCBLD2, FMNL2, AFAP1, NCAM1, NRIP1, OGT, PNISR, OGA, MYH9, ENO1, PRRC2C, SPRED1, HIF1A, PPFIBP1, PHC2, MAP4K4, PTK2,
NAP1L1, EYA1, RB1CC1, MKI67, AHNAK, GPCPD1, KMT2E, ATP13A3, KDM3A, SMYD3, WWTR1, COL6A2, AKAP9, MTSS1, TNRC6A, APP, NIPBL, ANKRD11, MYO9A, DDR2, DOCK5, ITGB5, MINDY2, XPO1, FAM13A,
ANKH, WDPCP, GIGYF2, CDK19, MACF1, PALM2AKAP2, NPAS2, SLC25A37, ANKRD12, ANKRD28, LUC7L3, SPTBN1, TPM1, NF1, ATRN, MBD5, PLEKHA4, TNKS, SNAP25, CHD6, RAD21, NAMPT, MAP2K1, MIER1, CAVIN1,
MBNL1, DNAJC5, TOX2, SUCO, MCTP2, DNAAF9, PTBP2, NEK7, RBMS1, CTNNB1, LRRFIP2, HMGB2, MON2, TMEM39A, SLMAP, PPP2R2A, NKTR, CALD1, SUPT5H, RNF216, HNRNPH1, ZNF638, AMPD3, NBAS, PIAS2

Decreased expression (100):
GAPDH CXCL8 NDRG1 FN1 POTEF TIMP3 EGR1 SPARC FTL SERPINE1 COL1A2 HSP90B1 PABPC1 RAB7A VIM ZFP36L1 CLIC4 IGFBP3 STC1 UBC MT2A COL1A1 LOC112694756 CDH13 P4HB
PHLDA1 HSPA5 NAV1 ITPR1 ABL2 PDIA3 RABGEF1 TGFBI PPIB ZSWIM6 MAP1LC3B SHISA5 RALY ARF4 ADM PFN1 PFKFB4 FNDC3B IER3 FTH1 INHBA COL6A1 MARCKS B2M PKM
ARL4C LOXL2 LGALS1 ERRFI1 GFPT1 VEGFA PTPRG PPDPF NABP1 S100A10 LPCAT2 YBX1 VCL MSN ARIH1 ETS1 FOSB ACTG1 RPLP1 SLC38A2 PDIA6 IL1B GLS2 INTS6 TGFB1
CCNL1 BRIP1 FBXO11 SEC31A MAP1B EIF1 FOSL1 PDLIM5 RTN4 TAPBP ERO1A SLC39A14 SLC2A3 MAGT1 TAX1BP1 EPAS1 MMP12 EHD2 APLP2 SERF2 WASF2 LOX RYBP TMEM158 S100A6
